Organism: Homo sapiens
Source: ChEA3 benchmark signatures
Content: genes that go up after a single transcription factor is knocked out, knocked down or overexpressed (GEO study)

Genes (470):
AARS1, ABCG1, ABR, ACIN1, ACKR3, ACLY, ACSL3, ACTB, ACTG1, ACTN4, ADAR, ADNP, AGRN, AHCY, AHNAK, AKT1, AKT2, ANKHD1-EIF4EBP3, ANKRD11, AP2A1, AP2M1, APBB2, APH1A, APLP2, APP,
ARF1, ARHGDIA, ARID1A, ASS1, ATAD2, ATF4, ATN1, ATP2A3, ATP5F1B, ATRX, ATXN7L3B, B2M, BAG3, BAK1, BCAP31, BCAS3, BCL9L, BCLAF1, BLTP2, BPTF, BRD2, BRD9, BSG, CA12, CACNG4,
CANT1, CAPN1, CBX1, CBX6, CCDC6, CCT7, CD24, CD276, CDC42BPB, CDK4, CELSR1, CENPB, CFL1, CHD3, CHD4, CHTF8, CKAP5, CLDN7, CLPTM1, CLPTM1L, CLSTN1, CLTC, CLU, CLUH, COL18A1,
COL4A5, CORO1B, COX6C, CPSF1, CPT1A, CS, CSDE1, CSNK1D, CSRP1, CTDSP2, CTNNA1, CTNNB1, CTSA, CTTN, CUX1, CYB561, DAG1, DBN1, DCLK1, DDOST, DDR1, DDX17, DDX39B, DDX3X, DDX42,
DDX5, DHCR24, DHX9, DLST, DNAJC5, DNMT1, DVL3, DYNC1H1, DYNLL2, ECH1, EEF1A1, EEF1A2, EEF1D, EEF2, EEIG2, EHMT1, EIF3C, EIF4A1, EIF4A2, EIF4G1, EIF4G2, EIF4H, EIF5, EMC1, ENO1,
EPB41L5, EPHB4, EPN1, EPN2, ERBB3, ERGIC1, ESYT1, EWSR1, EXOC3, EZR, FAM120A, FKBP1A, FKBP8, FLNA, FLOT2, FOXK2, FTSJ3, FUS, G3BP2, GAA, GANAB, GAPDH, GATA3, GCN1, GNAS,
GNB1, GNB2, GOLGA3, GPAA1, GRINA, GRN, GTF3C1, H1-0, H2AJ, H2AX, H2AZ1, H2BC21, H3-3B, H4C14, HACD3, HCFC1, HDGF, HEATR6, HELZ, HELZ2, HIPK1, HLA-A, HLA-C, HLA-E, HMGB1,
HMGN2, HNRNPA0, HNRNPA1, HNRNPA2B1, HNRNPA3, HNRNPAB, HNRNPC, HNRNPF, HNRNPH1, HNRNPK, HNRNPUL1, HSP90AA1, HSP90AB1, HSPA1A, HSPA1B, HSPA8, HUWE1, IFI30, IFI6, IFIT1, IFITM1, IFITM3, ILF3, IMPDH2, INPPL1,
INTS1, INTS2, IPO4, IQANK1, IQGAP1, IRAK1, ISG15, ITGB4, ITGB5, ITPR3, JUP, KCTD3, KDM2A, KITLG, KMT2A, KMT2D, KPNB1, LAMA5, LAMC1, LARP1, LASP1, LDOC1, LGALS3BP, LLGL2, LMAN2,
LRP10, LSR, LSS, MAGED1, MAGED2, MAL2, MAP4, MAT2A, MATR3, MAVS, MAZ, MBOAT7, MCM3, MCM4, MCM7, MDH2, MED13, MED13L, MINK1, MKI67, MLEC, MRPL36, MTCH1, MTMR4, MYBL2,
MYH10, MYH7B, MYL6, MYO1E, N4BP3, NACC1, NBEAL2, NBPF14, NBPF19, NCOA3, NDST1, NDUFS1, NECTIN2, NFE2L1, NHSL3, NME2, NOC2L, NONO, NOTCH2, NOTCH3, NPLOC4, NUCKS1, NUCLEOLIN, NUMA1, NUP188,
NUP210, NUP62, OAS1, OAS3, OAZ1, OGA, OGDH, PABPC1, PARP14, PCBP1, PCBP2, PCNX3, PCSK2, PCSK6, PDCD6, PDIA4, PDXK, PEBP1, PFKL, PFN1, PHB1, PI4KB, PIEZO1, PIK3R2, PLCG1,
PLEC, PLOD3, PLXNA3, PLXNB2, PLXND1, POLE, POLR2A, PPDPF, PPIA, PPM1G, PPP1CA, PPP2R1A, PPP6R1, PRDX2, PRKAR1A, PRKDC, PRMT1, PRPF6, PRPF8, PRRC2A, PRRC2B, PRRC2C, PSMB4, PSMB5, PSMD4,
PSME2, PTBP1, PTMA, PTPRA, PTPRF, PUF60, PXDN, PYGB, RAB1B, RAB3D, RABL6, RACK1, RAD21, RAN, RAP2C, RBM8A, RBMX, RCC2, RCN2, RHOBTB3, RHOC, RMND5B, RNASE12, RNF213, RNF43,
RNPS1, RPL12, RPL13A, RPL15, RPL18A, RPL21, RPL27, RPL3, RPL7A, RPL8, RPLP0, RPLP1, RPS14, RPS2, RPS28, RPS3, RPS5, RPS7, RTL8C, RXRA, SACK1H, SAMD4B, SCRIB, SCRN1, SDHA,
SEC16A, SEC61A1, SELENBP1, SEMA4C, SEPTIN9, SF3B1, SF3B2, SFPQ, SGSM2, SLC25A39, SLC25A6, SLC2A4RG, SLC44A2, SLC4A2, SLC7A2, SMARCA4, SMARCD2, SMG1, SMG5, SMG7, SNRNP200, SON, SPATA20, SPTAN1, SREBF1,
SRPRA, SRRM2, SRSF1, ST14, ST8SIA4, STAT1, STK26, STUB1, SULF2, SUMO3, SUPT16H, SYNE2, SYNGR2, TAF7, TANC2, TBC1D9, TBC1D9B, TGOLN2, THBS1, TMC4, TMEM132A, TMSB10, TNRC18, TOM1L2, TOP2A,
TPD52L2, TPI1, TPR, TRAF7, TRIB2, TRIM25, TRIM28, TRIM33, TRIM37, TRIP12, TRRAP, TUBA1A, TUBA1B, TUBA1C, TUBB2A, TUBB3, TUBB4B, TUFM, U2AF2, UBA1, UBB, UBC, UBE2D3, UBE2Z, UBR4,
UBR5, UBTF, UPF1, USP22, USP34, VAV2, VCP, VPS13B, WBP1L, WDR6, WNK1, XPO1, YTHDF1, YWHAZ, ZC3H11A, ZDHHC7, ZMIZ1, ZNF217, ZNF512B, ZNF638

Experiment: TSHZ3 SIRNA MCF7 HUMAN GSE79586 RNASEQ UP
